SCYL3 knockdown 96h PC3
Homo sapiens, Enrichr library L1000 Kinase and GPCR Perturbations

Set type: genes differentially expressed after knockdown, knockout, mutation or overexpression of the named gene
Resource: https://clue.io/

Up-regulated or higher (300):
VSTM4, SLC13A1, HSD17B10, SNTB2, GPR85, IFNA10, RRP8, PDE7B, COX4I1, PDE10A, NOP16, PSG6, PHEX, FSCN2, ATP4B, LGALS13, LFNG, SLCO1A2, ARFGEF2, TLE1, PLEKHG3, ACTL8, NDUFS1, TBC1D22B, FAM86C1P,
PARD3, FUT9, WDR59, SPDEF, CAPN10, GNGT1, ERP44, TEF, SLC35F5, HNRNPDL, EIF5B, HOXD12, HPS1, CNGB1, U2AF2, RAB9BP1, ATP4A, TIMP1, CSNK1G1, USP27X, RFXAP, TFE3, TBX4, CDH9, RFX1,
DMPK, URB1, NCDN, LTC4S, DNAL4, TMEM59L, OSBPL7, CLDN17, LRRC8E, CFAP43, B3GALT5, SEMA3D, NOL12, BMP3, WRNIP1, DELEC1, PCDHB17P, CRHR2, KCNJ1, RBM5, MRPL58, PRLH, FAM120C, GRM1, TBC1D22A,
EPHA5, NCOA3, SLC19A4P, PIWIL1, DCUN1D2, COL19A1, MTMR10, PSG2, KNL1, KCNH6, ALK, MYRF, PTCH1, CLTB, CLUL1, RBM34, FGF22, FRMD4B, MYT1L, RHBDL1, CD22, ACO2, CACNA1S, MIP, ASB6,
TLX2, GRN, TIGD6, RNF32, BMP5, MROH9, PUM1, SP3P, SHH, KLK13, HKDC1, S100G, KCNE2, CDC14A, TIAM1, KLF17P1, GJA9, BFSP1, IL9, RAB40A, OPRD1, PDIA2, PCDHB8, MICALL1, HNF4A,
PPIG, FRMPD4, KLF3, PPARA, DDX10, ZBTB40, CNR1, RFPL1, BCL2L11, SPRED2, CIITA, NAT8B, ZNF205-AS1, SETX, PAPPA, KRT32, CLCN5, SHANK1, ADAMTS6, GRIN2C, HCN4, SLC22A6, ZNF343, CNKSR2, MYCNOS,
GPR50, HNF4G, FRK, PCDHGA1, SAFB2, MAP4, RAE1, ADRA1D, SMG7-AS1, OTOR, H2AC18, RGS14, LMTK1, PFKFB2, EMILIN2, PAPOLG, GABRB1, CCDC121, TWNK, HNF1A, CCT8L2, KRTAP4-7, RBM25, TEX13A, RUNX1,
GAN, WBP4, INSL5, NFATC4, SLC13A3, PRKD2, SLC34A1, PEX5, NAPG, PPP4R2, ZZEF1, HCG9, GTPBP10, AGAP2, SIGLEC6, CCDC186, ZNF174, DOCK9, CNOT4, KDM5A, PCDHB6, RNF40, GFRA2, CACNA1G, ESF1,
CBX7, SPATA1, TCL6, IFNW1, WARS2, ROS1, MON1B, HLA-DRB4, NF1, GRK1, CDK20, KLHL21, SACK1E, CAPN9, SMOX, KIF1C, ZNF79, SPAM1, CAB39L, ARHGAP1, NOSIP, SLC5A12, RNPS1, ZCCHC14, PUF60,
ADGRB3, RPP38, HTR6, ISCA1, UNC5C, EXTL1, TSLIG2, SAA3P, DNAJC28, ADAM18, PCDHB11, AKAP1, PNMA3, ELL, ARHGAP26, TERF2IP, FUT7, SIGLEC8, IQSEC1, ADRB3, NIPBL, IRF4, ARHGEF1, CATSPERB, MGAT3,
TACR1, GLUD2, ZFP37, LINS1, MAX, RBM19, MTRF1, TREH, ATXN7L1, MAGI2, USP22, UBA52, SPR, RORB, MTMR12, BTN2A3P, CTAGE11P, QPCTL, PITX3, KRT84, IDI2-AS1, ITGB1, BRD4, DNPEP, PTK2B,
ZPR1P1, RIN1, GOLGA8G, NOL10, DLGAP2, CACNA2D3, POU4F3, HS6ST1, ZNF549, TAS2R3, MRPL41, BET1L, DRD2, SMG6, RASGRP2, LOC644450, INPP4A, TIAL1, CASR, AFF2, SEMA6B, IGLV6-57, ATP2B3, FCGR1A, ARHGEF12

Down-regulated or lower (300):
ABCB11, ABCD1, ACKR5, ACTB, ADAM20, ADAM5, ADAMTSL2, ADCYAP1R1, AGRP, ALAS1, ANKMY1, ANKRD40, AOC4P, AP4E1, APBA3, AQP6, ARR3, ASCL3, ATP6V0A2, ATP6V0B, ATP6V1F, B3GALT1, BIN3-IT1, BLVRA, BMP8B,
BPY2, BTG4, BTNL2, C11orf16, C14ORF56, C3orf36, CABP5, CASP2, CATR1, CCDC134, CCDC82, CCIN, CCR8, CD84, CD8B, CDH20, CDH7, CDKL2, CDKN2A-AS1, CELA2A, CEP152, CERNA1, CETN1, CFAP74, CLCN1,
CLDN9, CLEC4M, COX8A, CPLANE1, CRYGA, CTRC, CYLC1, CYLC2, CYP2B6, CYP2R1, CYP2U1, CYP3A43, DAGLA, DGCR8, DLX4, DPY19L2P2, DRD5, DRICH1, DYM, EEF1A1, EEF1G, ELP6, EXO5, EXOC6B, FAABTP,
FAM135A, FAM13C, FCN2, FGF16, FGF23, G6PC2, GABRA3, GABRG2, GCNT4, GDF11, GET1, GFRA3, GJA4, GJB4, GNL3LP1, GNRHR, GPR21, GPR75, GRM8, H2BC13, H2BC15, H4C1, H4C4, H4C6, HADH,
HAUS5, HECW1, HIF3A, HOXA2, HOXA6, HOXA7, HOXB9, HR44, HTR1A, HYDIN, IFNA21, IFNA5, IFNA6, IL12RB2, INCENP, IRS4, KCNA2, KCNQ3, KDM4D, KDM8, KIAA0509, KIAA1654, KIF24, KIR2DS3, KIR3DX1,
KREMEN2, KRT19, KRT38, LAP3, LEMD3, LINC00260, LMAN1L, LOC100131298, LOC100131510, LOC100131532, LOC100505960, LOC100507164, LOC145678, LOC51145, LOC729799, LOC730227, LPAL2, LRCH3, LRIT1, MADCAM1, MASP1, MASP2, MBD2, MC5R, MED31,
MEP1B, MIA2, MIER2, MINDY2, MKS1, MMP27, MPL, MS4A5, MSH3, MTMR8, MTNR1A, MTOR, MYO3A, NAG18, NCAM1, NCKIPSD, NCR1, NCR2, NEUROD4, NFX1, NKIRAS2, NOS1, NPAP1, NPHP1, NR6A1,
NUDT7, NUP188, OBP2A, ODAD2, ONECUT1, OPRM1, OR1A1, OR1A2, OR1D2, OR1F1, OR2B2, OR2F1, OR2H2, OR2S2, OR7A10, OR7C1, PACC1, PAX4, PCDHB1, PCNX2, PDE6B, PDLIM7, PFKFB1, PFKFB4, PHF8,
PKNOX2, PMFBP1, POLQ, POLR1D, POLR2I, POM121L2, PPIA, PPP2R3C, PRAMEF11, PRAMEF12, PREX2, PRO2964, PROP1, PRPS1L1, PRY, PTPN7, PTPRN, PTTG3P, RAD52, RAD54L2, RBMY2FP, REG1CP, RGSL1, RHEB, RNF2,
ROCK1, RPE, RPL12, RPL13A, RPL19, RPL23AP53, RPL3, RPL30, RPL7, RPS14, RPS2, RPS20, RPS24, RPS3A, RPS4X, RPS6KA6, RPSA, RRH, RUNX2, SCAND2P, SCN11A, SEC22B, SENP2, SEPTIN11, SHBG,
SLC14A2, SLC1A7, SLC22A17, SLC24A1, SLC25A30, SLC28A1, SLC49A3, SLC8A1, SNX13, SPATA31F2P, SPINT3, ST8SIA5, STX2, SYN3, TAAR3P, TAAR5, TAS2R16, TBC1D1, TBX6, TBXA2R, TCP10L, TEX12, TMC7, TMCO1, TMEM39B,
TMLHE, TNFRSF21, TNK2, TNR, TPGS2, TPT1P8, TRAFD1, TRD, TRHR, TSPAN2, TTTY2, TXNRD1, UBR2, ULBP1, VEZT, VPS53, YY2, ZIC4, ZNF134, ZNF154, ZNF280B, ZNF492, ZNF614, ZNF639, ZNF749
